# CRCGN014_HEPG2_3H:F13

Organism: Homo sapiens
Source: Harmonizome dataset Carcinogenome Chemical Perturbation Carcinogenicity Signatures
Set type: small molecule perturbation
Association: gene-small molecule perturbation associations by differential expression of gene following small molecule perturbation
Measurement: gene expression by L1000 assay

telone ii 40.2 um perturbation at 3 h in HEPG2 (Carcinogenome)

Increased expression (28):
P4HTM, CXCL2, RPP38, ST3GAL5, STIMATE, MLLT11, PNKP, TAC4, CSK, MELK, DIPK1A, GARRE1, TREM1, FZD7, LPAR2, ERO1A, SAA2, LCN2, LRRC42, HOXA10, STXBP2, TBP, POLR3F, NPDC1, PLEKHB1,
PRL, TMEM231, DNAI7

Decreased expression (21):
- ZNF586 (zinc finger protein 586)
- IARS2 (isoleucyl-tRNA synthetase 2, mitochondrial)
- HAT1 (histone acetyltransferase 1)
- RFC2 (replication factor C subunit 2)
- CHMP4B (charged multivesicular body protein 4B)
- SLC7A5 (solute carrier family 7 member 5)
- LDHD (lactate dehydrogenase D)
- CCNB2 (cyclin B2)
- EIF5 (eukaryotic translation initiation factor 5)
- CNDP2 (carnosine dipeptidase 2)
- BNIP3 (BCL2 interacting protein 3)
- NRIP1 (nuclear receptor interacting protein 1)
- HERPUD1 (homocysteine inducible ER protein with ubiquitin like domain 1)
- WASHC4 (WASH complex subunit 4)
- HMGCS1 (3-hydroxy-3-methylglutaryl-CoA synthase 1)
- PDZD2 (PDZ domain containing 2)
- RNF167 (ring finger protein 167)
- CCNB1 (cyclin B1)
- OXA1L (OXA1L mitochondrial inner membrane insertase)
- TRAPPC6A (trafficking protein particle complex subunit 6A)
- PCNA (proliferating cell nuclear antigen)
